BE-82-TS38_1uM
Homo sapiens, Harmonizome dataset NIBR DRUG-seq U2OS MoA Box Gene Expression Profiles

Dose=1uM, 4-Chlorodiazepam, Peripheral Benzodiazepine Receptor (PBR) Agonists targeting TSPO (Novartis, 1688)

Link: https://pubchem.ncbi.nlm.nih.gov/compound/1688
Set type: drug perturbation
Association: gene-drug perturbation associations by differential expression of gene following drug perturbation
Measurement: gene expression by RNA-seq

Increased expression (128):
ATOX1, FAU, COX6B1, RPL28, RPS15, SEC61A1, ROMO1, MT1E, COX8A, NDUFA11, SSR4, TIMP1, NAA38, RPL35A, KRT17, COX5B, POLR2I, CST3, S100A2, DNPH1, SNRPB, RPL37A, RABAC1, CTSD, FTL,
P4HB, VPS28, AP2S1, POLR2L, NDUFB10, TAGLN2, APEH, NDUFA3, MFAP2, TUFM, MYL12B, RPS5, PHPT1, NF2, PRAF2, ATP5F1D, PTOV1, TMEM256, PYCR1, ALPK3, CSNK2B, RPL41, HMGA1, CHURC1-FNTB, GSTP1,
PAFAH1B3, MLF2, BLVRB, OST4, HSPB1, OAZ1, SCAMP3, MZT2B, SEMA7A, CD81, SCAND1, LGALS1, TMEM9, NDUFA9, RPS27, OLFML3, SELENON, TKT, IFITM3, GSDMD, PSMC3, IMPDH2, RPL18, MRPL52, POLR2F,
S100A6, YIF1A, CARHSP1, MYL9, CALR, LINC02762, FUOM, ERGIC3, EIF6, TECR, NDUFC2, AP1S1, SLC39A1, ZNRD2, TNIP1, NDUFA13, TMEM258, MRTFA, HS1BP3, CAPNS1, SCO2, COX6A1, RPS19, SNX8, SNRPD2,
TMEM238, MRC2, PRDX2, MICALL1, COMMD4, MVP, EIF5AL1, PLOD1, RPLP2, MBOAT7, HCFC1R1, DTYMK, TAF6, MICOS13, PSMD3, RASSF7, RPL18A, AURKAIP1, GDI1, AIFM2, MDFI, UQCR11, PDE4A, NHP2, TMBIM6,
TIMM17B, NRM, SLC3A2

Decreased expression (129):
MAGEA1, EEF1A1, RPL3, KRT10, RPL34, RPL6, RPS4X, DNMT1, MTCH1, RPL14, GNAS, HNRNPD, RPL30, SMIM10L1, RPL27A, SEC61B, RPL23, LAMTOR5, SEPHS1, PTS, RBM3, CHCHD2, TMSB4X, PSMD8, NFKBIA,
MRPS6, TPT1, XAGE1A, FLRT2, PCLAF, MAGEA3, RPL11, PFDN1, KCTD10, RBFA, NISCH, RPL4, CCT6A, ACTG1, RPS17, RHEB, TMEM11, RPS20, SPPL2A, RSL24D1, EXO5, MAGED1, EEF1D, ATP5PF, CEP95,
EBNA1BP2, RAB5IF, ENSA, DHRS2, PTMA, RPS8, DEXI, EIF4G2, MAGEA6, RPS23, PSMF1, CNBD2, DDX5, HINT1, DHX38, VIM, PCID2, RAN, MAGEA4, DYNLL1, FNTA, KIF1C, FEN1, CCDC50, HNRNPA2B1,
CMSS1, LTAP1, LUC7L, SUPT20H, RPL12, SF1, RBM15B, RGS10, ATP5PO, RRAGA, LDHB, NCBP2AS2, MRPS27, TPR, SRSF9, NME1-NME2, MCM3, PRAME, TXNDC11, RBPJ, AGPAT4, HNRNPM, PGK1, DNAJC5, LRRC37B,
RTF2, PLCB2, TARDBP, MPP3, LAPTM4B, SRFBP1, NPC2, HNRNPAB, RRM2, CLPTM1L, YBX3, PSMD9, FKBP3, NACA, MPLKIP, RNF115, RPL10A, MAGEA8, ACKR3, EIF1, FAM241B, CMTM7, CUTA, PKM, CCDC34,
BEX2, STIL, KTN1, MRPL37
